Set: Mdk Conditioned Media Lec GSE94549 2
Species: Homo sapiens
Database: Enrichr library RNAseq Automatic GEO Signatures Human
Study: GSE94549
Set type: genes differentially expressed between conditions of a GEO RNA-seq study

Up-regulated or higher (250):
DHRS3, PCLO, PLIN2, SLFN5, MEX3A, MED24, NUDT4P2, SNCAIP, RIGI, LTB, CXCL8, NDRG4, FMNL1, PDZD2, WTAP, CSF2, LMO2, SLC12A2, SH3BP5, EFNA5, CFB, MFGE8, KNOP1, COL4A1, CSF2RB,
CD74, ABCG1, GTF2IRD1, HCLS1, CXCL2, HIF1A, BCL6B, HAS3, ARHGEF10L, JAK1, MGAT3, EEIG1, NREP, CCL2, ANPEP, CTSS, SAMD14, SLC43A2, MYO1B, LST1, NAV3, COL16A1, NCS1, ADAM19, BDH2,
ANTXR2, CD200, PXDN, SAT1, CGNL1, PLTP, DCUN1D3, C1S, ZNF697, PRSS23, HMOX1, SERPINE1, ITPKB, DGLUCY, SH3PXD2A, ABL1, CD82, FAM124B, PCDH7, CSF3, ZC3H12A, SLC25A37, MCHR1, CD59, PDLIM3,
NAMPT, SORD, NUDT4B, COL5A2, FN1, PMEPA1, MMP11, TRIM22, CXCL6, STAT1, EFNB1, TNFAIP2, MAML2, CXCL5, CD93, OR2I1, FTH1, CLDN11, MRC2, TCIM, CBR3, ABHD17C, DOCK10, CCDC71L, PLA1A,
C1R, PLPP3, MEX3B, TNFSF10, MLLT11, PIK3IP1, RAC2, SP6, C3, NAV2, RALB, IL33, GAS1, CCDC80, MMP2, CTHRC1, RP11-726G1.1, TNFAIP3, CMTM7, NINL, KDM5B, CHST15, ANGPTL2, FNBP1L, STUM,
MPP1, GJA4, LXN, EVA1A, COL5A1, SOD2, PTGFRN, PEG10, F2RL1, SPOCD1, DENND2B, ADAMTS7, ZNF385D, IL3RA, PIK3C2B, CADM4, GBP4, PLA2G4C, MMP10, SOX7, RNF144A, SOX4, SLC7A2, CYP1A1, AKNA,
SVIL, TRAF3IP2, C1RL, COL27A1, BIRC3, SSH1, ZNF618, SLC9A9, SGIP1, SEMA3D, CTSB, CDKN1A, NFKBIA, ABCA1, KDR, RESF1, STAB1, ROBO3, ZNF71, OLFM1, NAMPTP1, HLA-B, IL32, RARRES2, CXCL1,
LIMK2, IRF1, LIMD2, APOL1, C2CD4B, LITAF, NFE2L3, SQSTM1, ITGA9, IKBKE, WBP1L, PARP1, C2CD4A, SCARA3, FRMD4A, TIFA, TIPE3, CTSH, RALGDS, PRCP, PSTPIP2, OCIAD2, JAG1, PTX3, RIPK2,
ST6GAL1, CEMIP, VWCE, MTMR11, TLR2, PBX1, LYPD6, POU2F2, GBP5, TNFRSF10C, FOXO1, HAPLN3, MAP4K4, GBP2, EPHB2, SELE, KCNMA1, NFATC4, PAPLN, SLC18B1, NRP1, CAB39, NINJ1, LFNG, CHD3,
MARCHF3, P4HA2, ICAM1, PIEZO2, LYN, SEMA4B, COL4A2, TMEM35A, RASSF10, BTN3A2, ABCA6, RIN2, APOL4, AMPD3, NFKBIZ, SMAD3, UBD, HMCN1, P2RX4, CPD, BBC3, NEURL3, LAMC2, PLPP2, MYLK

Down-regulated or lower (250):
ABCA4 AC093724.2 AC093838.4 ACACA ACAT2 ACKR2 ACLY ADAMTSL1 ADCY9 ADIRF ADRB1 AHNAK AJUBA AK5 AKAP12 ALDH1A1 ALDH1A3 ARFGEF3 ARHGAP21 ARL4C ARSB ASRGL1 ATP11A B3GALT2 BHLHE40
BMP4 BTBD3 CA2 CAVIN2 CCDC74A CCDC74B CCN1 CCN2 CCND1 CD226 CD38 CDK2AP1 CEACAM1 CELF2 CEMIP2 CLEC4G CLEC4M CNN3 COL8A1 COLEC12 CREB3L2 CRIM1 CTDSPL CTNNB1 CTSL
CTSZ CXCL12 CYP51A1 CYP8B1 CYTH3 DCLK1 DEGS1 DHCR24 DHCR7 DIMT1 DLL4 DPP4 DUSP1 EBP EDNRB EEF2K ELN ELOVL1 ELOVL6 EMP1 EPAS1 ESM1 FADS1 FADS2 FAR2P2
FAR2P3 FASN FBLN2 FDFT1 FLNB FST FZD4 GALNT15 GDA GFOD1 GFPT1 GFRA1 GHR GNA14 GNG11 HBEGF HEG1 HERC1 HERPUD1 HIF3A HLX HMGCR HMGCS1 HOXD10 HOXD8
HRCT1 HSD17B2 HSPA5 HTR1B HYAL1 HYI HYOU1 IDI1 IGF2 INHBB INKA2 INPP4B INSIG1 INSIG2 ITGA3 ITGB3 ITGB4 ITPRIP KCND3 KCNIP1 KCNK6 KDELR2 KDELR3 KLF15 KLF2P4
KLF5 LAMP3 LDLR LEPROTL1 LMCD1 LMO7 LRP8 LRRC1 LTBP4 MAF MAMLD1 MAP2 MFAP3L MGLL MID1IP1 MMAB MSMO1 MTARC1 MTCL1 MTHFD1L MTMR10 MVK MXRA7 MYADM MYL9
NECTIN3 NEDD9 NEK7 NEO1 NEXN NOX4 NQO1 NRN1 NSDHL NTN4 NUAK1 NUDT16 OPN3 OTOF PALM2AKAP2 PAPSS2 PARD3B PDE2A PDE3A PDE4B PDE5A PDE7B PDIA4 PIK3R3 PKHD1L1
PLCD3 PLP2 PLSCR4 PPARD PPP1R13L PPP1R3B PRICKLE1 PRKCA PTPN18 PTPRE PTPRM PVR QTRT2 RAB11FIP1 RAMP3 RASSF2 RBMS2 RCSD1 RDH11 RGCC ROBO4 RSU1 RUSC2 SARAF SCD
SCNN1B SCNN1G SDC2 SEC14L1 SEMA3A SEMA3C SERPINB1 SERPINB9 SGK1 SH3BGRL2 SLC1A4 SLC33A1 SLC35G2 SLCO2A1 SNAPC1 SNCA SOCS2 SORBS1 SORBS2 SPAAR SPRY1 SPRY2 SQLE SRPX STARD4
STOM STXBP6 SYNE3 SYNM TC2N TGFB2 TGM2 THSD4 TINAGL1 TMEM50A TMEM50B TNS1 TNXB TPD52 TSPAN7 TTC39B UBE2J1 UGCG VCL VKORC1L1 WARS1 WRN XPO6 ZHX3 ZNF704
